Organism: Homo sapiens
Source: Harmonizome dataset Tahoe Therapeutics Tahoe 100M Perturbation Atlas
Set type: drug perturbation
Association: gene-drug perturbation associations by differential expression of gene following drug perturbation
Measurement: gene expression by RNA-seq

Increased expression (100):
GRAMD1B, THSD4, FAM13A, SMAD3, MYH9, TXNRD1, CEMIP, ITGB1, SLTM, BCAR3, DYNC1H1, CES1, TBC1D22A, KCNMA1, TOP1, PM20D1, MYOF, LMO7, HSP90B1, HSPA8, OGA, ELL2, PLEC, HIVEP2, HDLBP,
PPP6R3, HSPA5, SMYD3, RIMS2, SAMD4A, ERRFI1, HYOU1, LRBA, RUNX1, ATP11A, SEMA4B, DDX17, UVRAG, ANKRD11, CAMTA1, ZC3H11A, HNRNPU, HNRNPA2B1, BRWD3, NAMPT, RAD51B, IMMP2L, ITGA2, AHNAK, HOOK2,
SIPA1L1, ZNF638, DYRK1A, KDM6A, LGALS12, USP9X, CSNK1A1, LRP12, DOCK1, AKAP12, GRB10, HELZ, CANX, HUWE1, PAPOLA, PUM2, NGLY1, ANO6, OGT, SPAG9, ARRDC3, MKI67, NPTN, SHANK2, PPFIA1,
ETS1, AGAP1, DTNA, NCKAP1, EXT1, TRAPPC9, EXOC6B, STK24, UBR5, MACF1, PJA2, ATP13A3, KCMF1, SUCO, HNRNPA1, GLS2, DNAH14, PTPRJ, SLC9D1, TSC22D2, HSP90AB1, HNRNPA3, RNF145, KANSL1, GPAT3

Decreased expression (100):
GAPDH, TMSB10, ERO1A, ACTG1, CAV1, EGR1, S100A10, GPRC5A, CST3, CEACAM6, CEACAM5, TPT1, AKR1C1, PTMA, CD55, MT2A, FTL, NDRG1, LAMC2, PHLDB2, RPL35A, ANKRD12, IFI6, B2M, AREG,
FTH1, STC1, PKM, ZMYND8, SLC38A1, PTGS2, MYL12A, CALM1, KRT7, RPS25, ATP1B1, RPS24, S100A6, HLA-B, NSUN6, RPL31, SLC38A2, HMGA1, CCND1, CAV2, LRP1B, CPE, PTPRM, S100P, ANXA2,
RPL37A, S100A11, RPL11, RPL34, PATJ, S100A9, CXCL8, LOC102724023, KRT19, RPS8, IGFBP5, PABPC1, BTG1, SERPINE2, SCD, RPS6, EIF1, OSMR, MKNK2, PHLDA1, SEC61G, BLZF1, GNAS, PERP, EFNA5,
RPL37, YWHAB, RPS23, SDC4, HLA-A, RPS12, CYP24A1, TMTC2, ENO2, RPS29, WASF2, POTEF, MAML2, IGFBP3, ARIH1, RHOV, RPLP1, TMBIM1, IER3, UQCRB, IFI27, PFN1, MYL12B, RPL36A, MT1X

Set: Salicylic acid_NCI-H1573
Salicylic acid perturbation in NCI-H1573 cell line (Tahoe Therapeutics)
